Organism: Homo sapiens
Source: Enrichr library LINCS L1000 Chem Pert
Set type: genes differentially expressed after treatment with a drug or compound
Resource: https://clue.io/

Up-regulated or higher (71):
AKAP13 ZXDC KCNJ5 ZSWIM1 ITPR1 DHRS7 CEACAM5 KLK8 FZD2 CERS4 MELK CACNA1A HEMK1 TMEM267 FNDC4 ABCC2 FMO2 CBLL1 AKR1C3 NFIL3 FBLN2 ZNF79 CCNC ARHGAP12 ZWINT
CENPN ARIH1 CCDC25 ADRA2B TMEM97 ZNHIT3 CORIN ALG6 ADRB3 GLRX GGA2 ZNHIT2 RGS2 ARL2BP NOTCH1 ZXDB KIF5B KRT84 ZNF783 ZSCAN5A CHML ACKR4 CHCHD7 CAV1 HUS1
ARID1A CFLAR GTF2H2B DDX49 PCCB BAZ2A ZWILCH ANK2 ME2 DTL TRIM13 ANGEL2 CLCN7 ATP6V0E1 GOSR2 TALDO1 ARID5B ABRAXAS2 ZNHIT6 AGO2 ADRA2A

Down-regulated or lower (55):
HAVCR1 PLS1 AMACR FAM153A DTNA NSDHL UTP25 TAF1A TIMCC FERMT2 RNASEH2A BLCAP FXYD7 EXT1 DRAM1 JPT2 PKLR PUS7L EHMT1 DNAI2 GNAS CA4 GABRR2 HCN2 CCL5
GRN CHP2 ALG12 FAM135A SH3BP5 BIRC2 ABCC5 AGER HDAC6 CCDC144A BRAP RREB1 CDKN1C TLCD3A ERAL1 HLA-DMA ADAMTS7 RAD50 FAM149B1 CDC42EP4 KNG1 LINC01565 COL4A3 PPWD1 EI24
AASS COMMD8 STK39 BHLHE40 GAR1

Set: CPC006 HA1E 24H-as605240-10.0
